Organism: Homo sapiens
Source: Harmonizome dataset LINCS L1000 CMAP CRISPR Knockout Consensus Signatures
Set type: gene perturbation
Association: gene-gene associations by differential expression of gene A following perturbation of gene B
Measurement: gene expression by L1000 assay

Increased expression (248):
LAMB1, CXCL14, MGLL, ADGRG2, RTN2, JMJD6, PDGFD, CASP10, VCL, CD40, PROM1, LOXL2, NPTX2, ASS1, DLK1, LY75, RHOBTB3, L1CAM, NRCAM, PBX3, ADGRG6, RHOF, TFPI2, IER5, QPRT,
ECM1, LGALS3BP, FN1, RND3, PLXNB2, SCUBE2, EEF1A2, FCGBP, DHRS2, OLFML2A, NEFH, MBD1, NID2, NLRP2, SAMD4A, ID1, SIK1, PAPSS2, GAL, TNFRSF10B, RBM34, GPRC5A, IGF2BP3, TFF1, ACKR3,
HILPDA, SMAD3, RBPMS, ADCY9, CEACAM7, PLIN2, COL9A3, SIDT2, ITPRID2, RET, PTGER4, KRT20, PHLDA1, AMOTL2, L1TD1, MAN1C1, SLC20A1, ABCA8, GOLGA8H, LITAF, IGFBP4, SYNGR3, TSPAN13, CDA, PBX1,
TPBG, TCTA, CFH, SPINK2, CARD10, NPY1R, FSTL1, TSC22D2, MVP, ZBTB20, SLC2A5, HSD17B2, MAGEA3, LRP4, HEATR1, LPCAT1, PFKFB3, NOTCH1, EHD3, NANOG, SYNPO, CAV1, MATN2, DCHS1, PIM1,
DYNLL1, ITIH5, RGS5, GBP2, DNAJB6, NOTCH2NLA, STS, PIP, LXN, CYP27B1, ECPAS, SEL1L3, TNS3, CALCA, PLEKHA5, DENND3, FGFR1, RHBDF1, LAMC1, RABAC1, SERPINB9, FKBP11, EPB41L3, APOD, TSPAN12,
CYBA, HTATIP2, MTUS1, COL4A5, SOWAHC, AKR7A2, VAMP1, LEPROTL1, GAS1, CYP26B1, SEZ6L2, LIN28A, RABEP2, ABCG2, MICAL1, TUBB2B, CLIC3, NID1, CGA, AMIGO2, PTK2, BIRC3, TLE1, ELF4, CDKN1A,
ZG16, PHLDA3, HSPB8, ANO10, MTR, SPRY4, MAST4, CX3CR1, DUSP5, CTSA, GPX3, TGFBR3, NPIPB3, HSPA1A, SEC14L1, HERC1, TES, RCAN2, ADIRF, BMP2, SLC75A1, SNX11, KLC1, CRABP1, GADD45A,
PELI1, RFTN1, LIMA1, RGS16, TRIM14, GPRC5B, POU5F1P3, KIF13B, TENT5A, PLA2G2A, ISYNA1, NR2F2, MRPS16, KCNJ16, NVL, ADD3, CLTB, SASH1, SLC30A1, USP9X, DNAJA3, PLOD3, LMO2, CHAC1, EPS8L2,
ARHGEF40, HMOX1, TTC39A, CHMP2A, ISG15, TBC1D2B, NSF, FSCN1, HEPH, IL18, CYB5R3, CNMD, ENTPD4, CAVIN1, SAMSN1, REEP1, IGSF3, ZNF160, FBP1, VNN1, SYNM, PGAM1, UBR4, JPT1, ITM2C,
SDC1, SPINK1, NES, INAVA, NEFM, POU5F1B, LEFTY1, PLEKHM1, PLLP, CRHBP, EXOC7, SNHG14, AKR1B1, ACTA1, PLAGL1, FZD10, ZDHHC7, TFF3, POLR3G, ARHGAP17, PLCE1, RAB29, QSOX1

Decreased expression (249):
LTF, CSTA, H1-0, STEAP1, AMDHD2, MLF1, IGFBP2, CETN2, LSM5, WFDC2, CSRP3, SFTPA2, NQO1, HP, CIAO3, CPA3, TACSTD2, SLC7A11, RAD23B, KRT15, SPTSSA, PHYH, ALOX5, SLC25A14, GLUL,
DRC9, TPSAB1, S100A9, GARS1, GALNT3, CST3, ITGAE, NUSAP1, GLOD4, SFTPB, ATP6V0E2, THAP12, BANF1, PDP1, FZD6, ASNS, S100A2, NIPSNAP2, ERH, LYZ, SULF1, NKX3-1, UBE2E3, TMEM231, SPON1,
SSBP2, CEMIP, MNDA, IFRD2, FCER1A, DAZAP2, ARHGAP26, CD2, ZDHHC6, CHPT1, EFHC2, MPP1, TSPYL5, NUPR1, CEP55, SMARCD3, F5, NPC2, VTCN1, CDH3, PCP4, CCNB1IP1, SIAH2, CCL18, CGRRF1,
ERBB4, ABI1, TAGLN2, IFT57, MAD2L1, GPNMB, DHCR7, RPRD1A, SOX9, CSF3R, PEA15, CHI3L1, FCN1, SCGB1A1, STK38L, EXOC5, PCLO, PAK1, NMT2, RNF41, HLA-DQA1, RUBCNL, CD1E, RFC4, LGR5,
SERP1, HMGB2, RSL24D1, BBOX1, OAT, SRP9, ZNF410, MPO, CEBPG, GSAP, TMEM267, YME1L1, GABRP, ORC4, SNRPB, IFI16, NRN1, ALDH3A1, CRLF1, RCN2, ALDH3A2, LTB, RAG1, SGMS1, KRT5,
SH3GLB2, KRCC1, ELANE, PRPF18, TMC5, UCHL1, MRPL13, RAPSN, HBB, ZBTB18, S100A12, IL1R1, HSPA14, CDC45, NOTCH3, SDHAF3, FAM171A1, NEDD8, CDS1, RPS5, GCA, AQP9, NIBAN1, EMP1, IDI1,
APOM, PLGRKT, TPD52L1, GRK2, RNF141, MREG, GAB2, GSTA4, BBOF1, GGH, EMX2, GYPC, FZD7, NME5, SLC44A4, MNS1, LZTFL1, MLF2, EHF, MRPS28, ILF2, DAD1, PTGES, CRYL1, EAPP,
TNC, ORC5, ACYP2, CYP4F3, TREM1, CD59, VBP1, RAB25, SQLE, S100A8, SFTPC, TMEM14B, CPVL, HS3ST1, TMEM106B, ZDHHC4, PUF60, LSM2, RPL26L1, NUDT6, MARCHF6, TIMM9, FGF13, SPA17, RLN1,
SLC27A5, SINHCAF, MYL12B, SPRR1B, MYB, ASPH, CTSH, CALD1, CD48, MAOA, PFDN5, PRRX1, EYA2, PAGE4, KRT6B, RAB23, SMAD4, PLSCR1, CYP46A1, RASGRP1, HPN, POLE2, DNALI1, TSEN2, YAP1,
PSMA6, PIK3C3, RAMP1, IL1RN, DYRK4, CCNA2, SLC25A46, NHS, DEPP1, SCN3A, ETNPPL, CDC42, MAPK1, COX7A2L, PERP, EIF2AK2, LAMP3, ESD, MUC5AC, CYBRD1, PGC, GTF2A2, LOX, CMPK1

Gene set: SDHA
succinate dehydrogenase complex, subunit A, flavoprotein (Fp). This gene encodes a major catalytic subunit of succinate-ubiquinone oxidoreductase, a complex of the mitochondrial respiratory chain. The complex is composed of four nuclear-encoded subunits and is localized in the mitochondrial inner membrane. Mutations in this gene have been associated with a form of mitochondrial respiratory chain deficiency known as Leigh Syndrome. A pseudogene has been identified on chromosome 3q29. Alternatively spliced transcript variants encoding different isoforms have been found for this gene. [provided by RefSeq, Jun 2014] (NCBI Entrez Gene Database, 6389)
Link: https://ncbi.nlm.nih.gov/gene/6389
